Organism: Homo sapiens
Source: Enrichr library LINCS L1000 CRISPR KO Consensus Sigs
Set type: genes differentially expressed after knockdown, knockout, mutation or overexpression of the named gene
Resource: https://maayanlab.cloud/sigcom-lincs/#/Download

Up-regulated or higher (247):
ABL1, EMP2, STARD13, ACSL4, TCTA, TYRP1, CD320, SLC7A8, RHOBTB3, CAP2, IARS2, GOLGA8H, RPA3, UGDH, NBPF10, AGPAT5, SLPI, SHOX2, SGCE, PLCE1, ACTA1, TSPYL5, SLC26A2, BRD4, PPP2R5E,
SCG5, ENO3, CTNND1, DLK1, DPYD, PDZRN3, CXCL14, XYLT1, WWC3, PFN2, TXNDC9, IGF2BP3, SMG7, SPRY2, EFNB2, ANK2, PDGFC, ZNF423, PHACTR2, KIF14, PDGFD, ENPP4, CCP110, TENT4A, DHCR24,
NOTCH2, GOLGA8A, SAMSN1, PLA2G4A, PLSCR4, A2M, KCNK3, IQGAP2, CPM, TGFBR3, CACNA2D2, MMP2, CPE, RTN3, LUM, COL1A2, TIMP3, FRZB, MAGEA6, GGH, TMED5, RGL1, DDR2, KCNJ2, TNKS,
TRIO, MACF1, AKAP11, LAMC1, COL4A5, RGS4, USP1, RAB8A, HMGCS1, STC2, USP13, CREB1, IPO9, CYBRD1, SMARCA1, PEG10, ADGRA3, HACD3, ANPEP, ADARB1, ENG, PANK3, ABCC4, WIPF1, LMO3,
CHD7, ADIPOR2, UTRN, ZBTB18, HAS2, SMC2, ACSL5, PDZD2, SYNM, SCUBE2, SMC1A, HAT1, RNASE1, LIMCH1, GNG11, TNS3, PMP22, SPRY1, PNMA2, CKM, MSH2, COL3A1, ZIC1, SOCS5, GLS,
FOLR1, ADGRL2, KRT23, TNS1, MGP, BCAT1, SLIT2, CAMSAP2, GPC3, KIF5B, NACC2, KLHL41, SOSTDC1, MBNL1, MAGEA3, NAA40, IL1R1, MT1M, ZEB1, REEP1, ADGRF5, AKR1C3, TMT1A, LRRC17, AKR1C2,
CLIC5, ITPRID2, TSPAN7, GATM, POSTN, ITGA4, MYL1, SNX7, PCDH17, HERC2, MTRR, WWTR1, PBX3, PENK, FGG, PLAGL1, CDC20, BCAM, DLC1, TUBGCP3, MB, ZMIZ1, ACSL3, SCARB2, EIF4G3,
FABP4, DMXL2, CD302, CLGN, ELN, RPS6KA2, ABAT, NAV3, OXTR, MYL2, RPIA, PDGFRA, FNDC3A, CBX5, TNNI1, BUB1B, HPGD, PPL, NCOA1, SMC3, KPNB1, CRIM1, MEIS2, KIF18B, RTN2,
TGOLN2, NCKAP1, NECTIN3, HIPK3, NFASC, CLEC3B, ANKRD27, SLC39A6, TTN, WT1, PRKAR1A, CCNA2, LAMP2, MYBPC2, SOX11, CD164, NR3C1, PRR16, TNNI2, MAD2L1, PTGIS, LRIG1, RERE, SKP2, AKR1C1,
SLC35E2B, NNT, CIT, ID4, ADAM9, ZBTB16, RTN1, OXR1, HMGN3, FAM110B, SENP6, CRISP3, CELF2, NHLRC2, TNNC1, FBN1, CHI3L1, DDAH1, MGLL, TNNC2, SUCO, CHKA

Down-regulated or lower (243):
ABCG2, ACTG2, AGR2, AHCY, ALDH5A1, AMIGO2, ANXA2, AOC1, ARPC3, ATF3, ATG3, ATP5MC2, BAMBI, BIK, BLNK, BLVRB, BPGM, BPHL, BTF3, BTG1, BUD31, CA2, CAMK2N1, CARHSP1, CAST,
CCNB1, CCNB1IP1, CD14, CD27, CD9, CDC42, CDH1, CDKN1A, CEACAM5, CIAO3, CLDN7, CLEC11A, CLTB, CNN1, COG7, COL10A1, COPE, COX4I1, CRIP1, CRK, CRYBG1, CST1, CST3, CSTA, CTSB,
CXCL10, CXCL3, CXCL5, DAXX, DDIT3, DDIT4, DEFB1, DGKA, DHRS3, DKK3, DLST, DMTF1, DNAJB9, DNAJC7, DSP, E2F2, ECM1, EEF1D, EEF2, EIF1AY, EIF2S3, EIF3F, EIF3G, EIF3I, EIF5A,
ELF3, EPCAM, ERAP2, ERP29, ETHE1, EYA2, EZR, FA2H, FERMT1, FLNA, FOXG1, FXYD2, G0S2, GABARAPL1, GABRP, GAPDH, GBP2, GCNT3, GM2A, GMDS, GRB7, GSTO1, GSTZ1, GZMK, HBEGF,
HEBP2, HERPUD1, HLA-B, HMGA1, HOXB7, HOXC6, HPRT1, HSD17B8, HSPB1, IER2, IFI27, IFT20, IGBP1, IL1RN, INA, IRF7, IRF8, ISG20, ITGB4, KCNN4, KDM5D, KLF6, KRT13, KRT15, KRT8,
KRT81, LAMC2, LEFTY1, LGALS3, LSM7, LSR, LTB, LYZ, MAL, MARCKSL1, MCAM, MICA, MMP10, MMP11, MMP12, MMP9, MPHOSPH8, MSMB, MUC5AC, MYRF, NDRG1, NEU1, NKX3-1, NLRP2, NPIPB3,
NQO2, NSA2, NSFL1C, NT5DC2, NUDT4, OAT, PCNA, PHLDA2, PI3, PITX1, PLAU, PLEK2, PLIN3, PMEPA1, PSAP, PSMD3, PTGES, PTHLH, PWP1, RAB11FIP1, RAB25, RAI14, RARRES1, REG1A, REG3A,
REXO2, RFNG, RGS10, RGS13, RNASE2, RNASET2, RNF125, RPL14, RPL36, RPP40, RPS4Y1, RPS9, RUBCNL, S100A10, S100A14, S100A8, S100A9, SAT1, SCAND1, SDF2L1, SEC61B, SERPINB1, SERPINB5, SERPINB6, SERPINB8,
SERPINB9, SET, SLC25A6, SLC4A1, SLC6A8, SMAD3, SNCAIP, SNRPB, SOX4, SPINT2, SPRR3, SRC, SSR4, ST14, SUGCT, TAGLN2, TAP1, TBX3, TCF7, TCIM, TCN1, TFF1, TM4SF4, TMED9, TMPRSS4,
TNFAIP2, TNFSF10, TOB1, TRAF4, TRH, TRIB2, TRIM29, TSPAN1, TSPAN13, TUBB2A, TUFT1, U2AF1, UBE2G2, VIM, VNN1, ZNF277, ZW10, ZYX

Set: GIMAP6
